CPC013 VCAP 24H-s1005-10.0
Homo sapiens, Enrichr library LINCS L1000 Chem Pert

Set type: genes differentially expressed after treatment with a drug or compound
Resource: https://clue.io/

Up-regulated or higher (46):
- SCP2 (sterol carrier protein 2)
- CD84 (CD84 molecule)
- C9 (complement C9)
- GATA3 (GATA binding protein 3)
- PSME1 (proteasome activator subunit 1)
- APOC4 (apolipoprotein C4)
- ASGR2 (asialoglycoprotein receptor 2)
- CPS1 (carbamoyl-phosphate synthase 1)
- HROB (homologous recombination factor with OB-fold)
- BTC (betacellulin)
- CD7 (CD7 molecule)
- CHIC2 (cysteine rich hydrophobic domain 2)
- CHKB (choline kinase beta)
- DAXX (death domain associated protein)
- XBP1 (X-box binding protein 1)
- SIKE1 (suppressor of IKBKE 1)
- HNRNPH2 (heterogeneous nuclear ribonucleoprotein H2)
- EVA1B (eva-1 homolog B)
- CAPN1 (calpain 1)
- AGRN (agrin)
- KYAT3 (kynurenine aminotransferase 3)
- DAP (death associated protein)
- ABCA5 (ATP binding cassette subfamily A member 5)
- AKT1 (AKT serine/threonine kinase 1)
- ADGRB3 (adhesion G protein-coupled receptor B3)
- ZNF862 (zinc finger protein 862)
- LYRM1 (LYR motif containing 1)
- ABCA6 (ATP binding cassette subfamily A member 6)
- CDKN2D (cyclin dependent kinase inhibitor 2D)
- EGFR (epidermal growth factor receptor)
- BBS7 (Bardet-Biedl syndrome 7)
- RPN1 (ribophorin I)
- LAGE3 (L antigen family member 3)
- EPRS1 (glutamyl-prolyl-tRNA synthetase 1)
- TP53 (tumor protein p53)
- ASCL1 (achaete-scute family bHLH transcription factor 1)
- GYS1 (glycogen synthase 1)
- CEP135 (centrosomal protein 135)
- CYP2A7 (cytochrome P450 family 2 subfamily A member 7)
- CLPP (caseinolytic mitochondrial matrix peptidase proteolytic subunit)
- KCNJ5 (potassium inwardly rectifying channel subfamily J member 5)
- DNAJC9 (DnaJ heat shock protein family (Hsp40) member C9)
- MYL9 (myosin light chain 9)
- APOE (apolipoprotein E)
- BRCA2 (BRCA2 DNA repair associated)
- CD6 (CD6 molecule)

Down-regulated or lower (52):
ACAA2 ADRA1A ATP5F1D BNIP3 CLCNKB COQ7 CUL9 DCAF11 DTNA EID1 GABBR2 HAVCR1 HBB HSPG2 ID4 IFNGR1 IGFALS IL12A IL16 IL22RA1 IMPDH1 IRS4 KDM4A LHX1 MACO1
MAPRE3 NOX1 NPAS2 NPHS1 NPM1 NPM3 NRP1 NRXN3 PHC1 PPFIBP2 PPIA PTPRC PYY RALBP1 SYT11 TAF1D TAF4 TAF6 TAX1BP1 TBC1D1 TEAD3 TPSB2 TRPM3 ZWILCH ZWINT
ZXDB ZXDC
